Gene set: LDN-193189
Species: Homo sapiens
Database: Enrichr library LINCS L1000 Chem Pert Consensus Sigs
Set type: genes differentially expressed after treatment with a drug or compound
Resource: https://maayanlab.cloud/sigcom-lincs/#/Download

Up-regulated or higher (247):
SLC25A32, CDC25A, MT1X, CELF1, CFLAR, EGR1, ADAMDEC1, GPRC5A, PID1, NOLC1, CHORDC1, WTAP, PI3, MAFF, PTX3, CEBPD, BIRC3, NKX2-1, IKBKE, GGNBP2, TNIP1, WEE1, CXCL1, TNC, MT1H,
SFTPD, ATG101, RELB, RUFY3, CCNE2, MAPK1IP1L, TFF3, CPA3, ANOS1, DPH2, GNL3, FNBP4, GBP1, C1S, CCN1, PHLDA2, OXSR1, TSPAN4, F3, P2RX5, DDX56, SRSF7, CXCL10, ZBTB18, DUSP5,
F2RL1, CFAP20, EIF5B, FOS, NXT1, FST, ATF3, CDV3, TAP1, GREB1, CAV1, CELF2, SMNDC1, CXCL14, ADRA2A, ARHGAP29, PNO1, AREG, ZFP36, COQ10B, PTRH2, CD177, SDC4, MYC, CXCL3,
ZNHIT6, SPTSSA, TNFAIP3, NCAM1, C4BPA, NOP16, MT2A, RRS1, LSM6, ODC1, WDR43, DEPTOR, ZNF593, IL1R1, ISG15, IRF1, NUFIP1, CXCL8, SUB1, CYP4B1, MAK16, ADH1B, POU2AF1, PUS7, CD3D,
PPIG, GTPBP4, TWNK, LMO3, BRIX1, KLF6, TFRC, NOP2, DCP1A, IL6ST, SAMD4A, CCL19, TUBB2A, TAF1D, NIP7, SFTPC, HMGA2, RRP15, HMGCS1, IRS2, YRDC, MYH10, HNRNPA3, SEC61G, PUS1,
ESR1, PPIF, KDSR, PMAIP1, INSIG1, MRTO4, MT1E, SPON1, CXCL13, NAMPT, TCERG1, AMD1, NOP56, MT1F, TSC22D2, ICAM1, AFG2B, ZBTB16, EFNA1, PTBP2, CD9, SOX2, IL6R, TFB2M, SOD2,
PER2, CCNL1, ISG20, CCDC86, SIK1, NDEL1, MT1HL1, PPRC1, BEX4, YTHDF2, NECAP1, PAK1IP1, WDR3, DHCR24, SLCO4A1, URB2, SAT1, C3, NDN, PER1, DUSP6, KLF4, ADORA2B, PPP1R15A, TMC5,
ASCL1, KHDC4, PFDN2, DCN, RNF138, TCIM, IGF2BP3, FZD5, NFKBIA, CD55, JUN, DUSP4, MFAP4, IFITM1, WDR74, EHD1, ZC3H12A, CXCL2, LRIG1, PUM3, MYB, NEDD4L, NAV2, CCL20, RGCC,
TIPARP, GOLGA8A, CHERP, BTG3, FABP1, SCAF8, GPX1, BIK, NUP58, RAB38, CFB, IL27RA, SFTPB, CHIC2, PEG3, HMGCR, FASTKD4, LDLR, IGFBP2, NFKB1, EIF5A, SFTPA2, CHD1, FOSB, EMC6,
LUM, ESF1, UBIAD1, SCUBE2, DDX21, MRPS30, GEM, SINHCAF, STAT1, DDX47, MS4A12, SLC19A2, DDX18, THBS1, JMJD6, ARC, MT1G, CXCL9, TTC19, CILP, JAG1, RRP12

Down-regulated or lower (248):
ACAT1, ACTA1, ACTA2, ACTC1, ADAM12, ADD3, ADGRG2, AGBL5, AGPAT1, AKR1B10, AKR1C1, AKR1C2, AKR1C3, AKR7A2, ALCAM, ALDH1A1, ALDH1A2, ALDH3A1, AMIGO2, ANPEP, ANXA4, AP2M1, APLP2, ASNS, ASPM,
BCHE, BGN, BICC1, BLVRB, CA2, CALHM2, CALML5, CAPNS1, CARHSP1, CBR3, CBS, CCDC92, CCNG1, CCR1, CDC20, CDKN2C, CDKN3, CENPF, CHAC1, CHGB, CIB2, CLIC1, COMT, COXFA4L2, CRAT,
CRISP3, CRYAB, CSNK2B, CSRP2, CSTA, CTSL, CX3CR1, CXCL12, CYP1B1, DDIT4, DECR1, DEFB1, DHRS2, DHRS3, DIXDC1, DKK1, DPYSL2, DYNLT3, ECI2, ECM1, EFCAB11, ELF5, EMX2, ENG, ENPEP,
ENPP1, ENPP2, EPB41L1, FABP4, FBXO9, FLOT1, FLOT2, FLT1, FOXN3, FSCN1, FXYD2, FXYD5, FZD2, G6PD, GABRP, GALC, GALNT10, GALNT12, GATM, GCLM, GIMAP4, GJA1, GNAI2, GNS, GPI,
GPR65, GPSM2, GRAMD1C, GRB7, GRN, GSTA1, GSTA4, GSTK1, HBB, HCFC1R1, HMG20B, HMOX1, HOXB7, HSDL2, HSPA2, HSPA8, IARS2, ID1, ID2, ID3, IDH1, IDH2, IMPA2, INAVA, ITGAM,
IVNS1ABP, JAK1, KEAP1, KIF14, KIF20A, KMO, KRCC1, KRT19, KRT7, KRT81, LBH, LDB2, LMO2, LRP10, LSP1, LY6D, LY75, LYPLA1, MARCKSL1, MFAP3L, MLLT11, MMP7, MN1, MS4A6A, MYBPC1,
MYOT, MYRF, NCK2, NDRG2, NEK7, NES, NIPSNAP1, NOTCH3, NQO2, NTS, NUCB1, NXT2, ODAM, OPN3, P4HB, PBX1, PCK2, PCSK1, PGRMC1, PHGDH, PIP5K1B, PIR, PKM, PLBD1, PLCB1,
PLCB3, PLIN3, PLSCR3, PLXNB2, PNKP, PNPLA6, PODXL, POLR2I, PPP1R3C, PPP3CA, PRDX2, PRKACB, PRKCA, PRUNE2, PSAP, PSAT1, RAP2A, RARRES1, RGS4, RHOC, RPS6KA1, RTN1, RXRA, S100A11, S100P,
SERHL2, SERPINE2, SERPINI1, SESN1, SH3YL1, SLC1A1, SLC2A5, SLC33A1, SLC47A1, SLC6A8, SLC7A11, SLC7A7, SMAD6, SNAP25, SORL1, SPOCK1, SPP1, STT3A, STUB1, SYNM, TBC1D1, TCAF1, TCN1, TECR, TGFB1,
TGFBI, TLR1, TMEM14A, TMEM204, TMEM47, TNFSF10, TNNC1, TP53I3, TPD52L1, TPM1, TSPAN13, TTN, UCHL1, UROS, VAT1, VGLL4, VLDLR, WNT5A, XYLT1, YPEL1, YWHAQ, ZNF184, ZNF32
